Set: FGFR1 ACTIVEMUTANT MOUSE GSE17916 SAMPLE 1894
Species: Mus musculus
Database: KEA3, kinase perturbations GEO library
Content: genes that change after a single kinase is perturbed (GEO study)

Genes (346):
Plbd1, Entrep3, Fibin, Kansl1l, Ecrg4, Gm10413, Spmip3, 1700066M21Rik, Stmp1, Gm32819, Dynap, Lypd6b, Sh3pxd2a, Gpx8, Neat1, Pinx1, Spats2l, Rflna, Snorc, 4833438C02Rik, Tex36, Eva1c, Lrif1, Pak2, Hoxaas2,
Gm11346, 5830432E09Rik, Unc79, Lacc1, 9430037G07Rik, Gm20559, Zfp783, Fam181b, Abtb3, Adamts15, Adamts18, Adamts20, Aim2, Aire, Aldh1a1, Aldh1a3, Aldh1a7, Alg3, Alox12e, Ank, Anks1b, Antxr1, Anxa8, Aox3, Apcdd1,
Apobec1, Apod, Apol7c, Aqp3, Arhgdib, Armcx4, Art2b, Art4, Atp6v1g3, AW061290, B3gnt8, Banp, BC011487, BC034090, BC064033, Bcas1, Bdnf, Brf2, Btla, Btn1a1, C1ra, Cacna1g, Calml3, Camk2n1, Camk4,
Camkk1, Cbr3, Ccdc80, Ccl19, Ccn5, Ccr2, Cd74, Cdh15, Cel, Celsr1, Chdh, Clec2d, Clec3b, Cnn1, Cntn1, Col14a1, Col16a1, Col1a2, Col3a1, Col5a2, Col7a1, Col8a1, Col9a3, Cpne1, Cpne8,
Cpxm1, Cpxm2, Crip1, Cryba4, Crym, Csn1s1, Csn1s2a, Csn2, Ctnnd2, Cttnbp2, Cxcl13, Cxcl14, Cyp26a1, Cyp2f2, Cyp7b1, Plppr4, Fam171b, Rsrp1, Tmem213, Dact1, Dapk2, Dcn, Ddx25, Dennd2a, Dkk3,
Dkkl1, Dll1, Dnai4, Dnajb8, Drd4, Tet2, Edar, Edaradd, Edn1, Efcab3, Efhd1, Efnb1, Emb, Enpp1, Enpp2, Ero1b, Eva1a, Evpl, Evx2, Fads1, Fat1, Fbln1, Fbp1, Fcgbp, Fkbp9,
Foxd3, Foxi1, Fsip2, Fstl1, Gabrp, Gadd45g, Galnt6, Gas6, Ggt5, Glcci1, Glycam1, Gpm6b, Gprasp2, Gprc5b, Gpx7, Grb14, Gsg1l, Gsn, Gsta4, H2bc18, Hba-a1, Hectd2, Heph, Hexa, Hmga2,
Hopx, Hp, Htra1, Id4, Il17rb, Inhba, Irx4, Islr, Itga11, Itgb8, Itm2b, Itprid1, Kcnip3, Kcnmb4, Kif26b, Kitl, Klf4, Klhl22, Krt14, Krt5, Ky, Ldaf1, Lgals3, Lgr5, LOC381508,
LOC677429, Lpar1, Lpar3, Lrch4, Lrig3, Lrrc26, Lrrc4c, Ltf, Lum, Ly6d, Magi2, Malat1, Mall, Mamdc2, Maob, Matn2, Matn4, Meox1, Mest, Mfap2, Mgat3, Mgp, Mitf, Mmp14, Moxd1,
Mrgprf, Mrps17, Muc4, Mylip, Nbl1, Ndp, Ndrg2, Npffr2, Nr1h3, Nr1i3, Ntng1, Ogt, Olfml3, Or5j3, Or5w18, Or52n3, Or6c5, Paqr5, Pcdhb20, Pcolce2, Pdgfa, Pdgfra, Pdgfrl, Pdik1l, Pdlim4,
Pfn2, Pgk2, Phldb2, Pick1, Piga, Plekha6, Plekhn1, Plp1, Plpp1, Plpp3, Pmp22, Pnpla3, Polb, Pou2af1, Ppp1r17, Ppp1r1b, Ppp2r2b, Pten, Ptprs, Purg, Rai2, Rap2a, Rarb, Rasa3, Rasl12,
Rbms3, Rcn3, Rhbdd1, Rhox6, Rnase4, Robo1, Rspo1, Runx2, S100a4, S100g, Scin, Sema6d, Serpinb11, Serpinb9b, Serpinf1, Serpinh1, Sfrp2, Slc14a1, Slc16a11, Slc2a4, Slc43a2, Slc9a4, Slco2b1, Slco3a1, Slit2,
Snai2, Sobp, Sostdc1, Speer4f1, Spef1, Spns3, Spon1, Sulf1, Syt6, Tcf4, Tfcp2l1, Tgfb1i1, Tgfb2, Thbd, Thsd1, Timp3, Tmem178, Tmprss11e, Tnnc2, Traf1, Trim3, Trim55, Trim63, Trim68, Trpv4,
Trpv6, Tsc22d1, Ttc14, Ugt1a6b, Ugt2b34, Utp14b, Vmn1r29, Vmn1r229, Vamp5, Vcan, Vegfc, Vit, Wfdc2, Wif1, Wipf3, Wnt5b, Xlr4b, Zbtb20, Zcchc7, Zfp383, Zpld1
